# HJC0350

Organism: Homo sapiens
Source: Enrichr library Proteomics Drug Atlas 2023
Set type: proteins whose abundance changes after treatment with a compound
Resource: https://www.nature.com/articles/s41587-022-01539-0

Up-regulated or higher (148):
ABCC3, ABHD17C, ABHD18, ABHD2, ADIRF, ADSS1, ANTXR1, ARHGAP22, ARHGEF17, ARMC7, ATXN2, ATXN7L3B, BAG4, BBS4, BCLAF3, BFAR, BLOC1S2, BMP8A, BPTF, BTBD3, CASKIN1, CECR2, CENPK, CENPQ, CEP112,
COA4, COQ6, COX16, COX5A, COX6B1, CRIM1, CRY2, CSNK1G2, CSNK1G3, CSTF2, CUTA, CYB5D2, CYP24A1, DCHS2, DCLRE1C, DES, DOLPP1, DOP1A, DTX3L, ELF4, EMB, ENC1, EPB41L5, ERC2, ERO1B,
FAM110A, FAM219A, FANCL, FBXL20, FRMD6, FURIN, FZD3, GEM, GON7, GRID1, HAUS7, HFE, HGH1, HMCN1, HMGB3, HMGCR, IGFN1, IL10RB, IL13RA1, ITGB3BP, JPH1, JPT1, LIPT1, LYPLA2, MAGEA6,
MAP4K4, MARCHF7, MARCKS, MDP1, MED10, MGRN1, MIIP, MT1X, MTRF1, MTSS2, MYC, NFAT5, NLGN2, NPNT, NR1D2, NR2F2, PDCD4, PDE9A, PDRG1, PGPEP1, PHLDB2, PLEKHG5, PLIN2, PPHLN1, PTPRD,
QTGAL, RAB24, RAMAC, REEP1, RHOBTB3, RND3, RPE, RPL36A, RPLP1, SEMA4G, SEMA6B, SET, SH3RF2, SIPA1L2, SLC1A3, SLC22A5, SLC29A2, SLC39A3, SLC6A8, SPEG, SPTLC2, STK17B, SYNGR2, TATDN2, TGFBR1,
TLE2, TP73, TRNP1, TSNARE1, TSPAN33, TSPAN6, TSTD1, UBAP1, UBQLN2, UGCG, UNC5B, USF2, VASN, WIPI1, YIF1B, ZBTB6, ZCCHC14, ZMAT3, ZMYND19, ZNF35, ZNF362, ZNF670, ZSWIM3

Down-regulated or lower (147):
- LIME1 (Lck interacting transmembrane adaptor 1)
- TMEM64 (transmembrane protein 64)
- CCDC90B (coiled-coil domain containing 90B)
- LRP12 (LDL receptor related protein 12)
- HEXD (hexosaminidase D)
- FRRS1 (ferric chelate reductase 1)
- DMAC2L (distal membrane arm assembly component 2 like)
- DDA1 (DET1 and DDB1 associated 1)
- ZC4H2 (zinc finger C4H2-type containing)
- ANKRD36 (ankyrin repeat domain 36)
- MCRIP1 (MAPK regulated corepressor interacting protein 1)
- RTL8C (retrotransposon Gag like 8C)
- GUCD1 (guanylyl cyclase domain containing 1)
- TMEM59 (transmembrane protein 59)
- WDR25 (WD repeat domain 25)
- KCNK1 (potassium two pore domain channel subfamily K member 1)
- HRH1 (histamine receptor H1)
- TIGD1 (tigger transposable element derived 1)
- CCDC102A (coiled-coil domain containing 102A)
- PLEKHG2 (pleckstrin homology and RhoGEF domain containing G2)
- SLC44A2 (solute carrier family 44 member 2 (CTL2 blood group))
- GLRX2 (glutaredoxin 2)
- CENPP (centromere protein P)
- RER1 (retention in endoplasmic reticulum sorting receptor 1)
- SESN2 (sestrin 2)
- HBB (hemoglobin subunit beta)
- ABCB11 (ATP binding cassette subfamily B member 11)
- SPATA20 (spermatogenesis associated 20)
- ZNF304 (zinc finger protein 304)
- CSGALNACT2 (chondroitin sulfate N-acetylgalactosaminyltransferase 2)
- TMEM219 (transmembrane protein 219)
- MYO15A (myosin XVA)
- MED12L (mediator complex subunit 12L)
- COL17A1 (collagen type XVII alpha 1 chain)
- ZNF776 (zinc finger protein 776)
- FN1 (fibronectin 1)
- FAM199X (family with sequence similarity 199, X-linked)
- PPP2CA (protein phosphatase 2 catalytic subunit alpha)
- SNCA (synuclein alpha)
- RETREG1 (reticulophagy regulator 1)
- DOT1L (DOT1 like histone lysine methyltransferase)
- CYBA (cytochrome b-245 alpha chain)
- TOP1MT (DNA topoisomerase I mitochondrial)
- RAB5IF (RAB5 interacting factor)
- DPF1 (double PHD fingers 1)
- SLC3A2 (solute carrier family 3 member 2)
- ALDH3B1 (aldehyde dehydrogenase 3 family member B1)
- EMC7 (ER membrane protein complex subunit 7)
- GALNT5 (polypeptide N-acetylgalactosaminyltransferase 5)
- TACSTD2 (tumor associated calcium signal transducer 2)
- ZDHHC8 (zDHHC palmitoyltransferase 8)
- KMT2C (lysine methyltransferase 2C)
- PSMB9 (proteasome 20S subunit beta 9)
- AP1S2 (adaptor related protein complex 1 subunit sigma 2)
- SCD (stearoyl-CoA desaturase)
- MAGEF1 (MAGE family member F1)
- FAM171A1 (family with sequence similarity 171 member A1)
- FBXO34 (F-box protein 34)
- PDCL3 (phosducin like 3)
- GID4 (GID complex subunit 4 homolog)
- ST3GAL4 (ST3 beta-galactoside alpha-2,3-sialyltransferase 4)
- KIZ (kizuna centrosomal protein)
- TIMM13 (translocase of inner mitochondrial membrane 13)
- PEX12 (peroxisomal biogenesis factor 12)
- CCDC57 (coiled-coil domain containing 57)
- EPHA4 (EPH receptor A4)
- LINS1 (lines homolog 1)
- FGB (fibrinogen beta chain)
- TSPAN5 (tetraspanin 5)
- ANKRD46 (ankyrin repeat domain 46)
- ERMARD (ER membrane associated RNA degradation)
- WHAMM (WASP homolog associated with actin, golgi membranes and microtubules)
- SCNN1A (sodium channel epithelial 1 subunit alpha)
- MPDZ (multiple PDZ domain crumbs cell polarity complex component)
- MINDY3 (MINDY lysine 48 deubiquitinase 3)
- CLDN3 (claudin 3)
- DDN (dendrin)
- PECR (peroxisomal trans-2-enoyl-CoA reductase)
- ARL16 (ARF like GTPase 16)
- CGRRF1 (cell growth regulator with ring finger domain 1)
- CCN3 (cellular communication network factor 3)
- ZDHHC12 (zDHHC palmitoyltransferase 12)
- MIER2 (MIER family member 2)
- NOS3 (nitric oxide synthase 3)
- B3GNT3 (UDP-GlcNAc:betaGal beta-1,3-N-acetylglucosaminyltransferase 3)
- PIP (prolactin induced protein)
- RAPGEF5 (Rap guanine nucleotide exchange factor 5)
- GRK5 (G protein-coupled receptor kinase 5)
- ANO8 (anoctamin 8)
- LCP1 (lymphocyte cytosolic protein 1)
- ZNF449 (zinc finger protein 449)
- GSTO2 (glutathione S-transferase omega 2)
- MYO7B (myosin VIIB)
- SLC39A4 (solute carrier family 39 member 4)
- ANGPTL4 (angiopoietin like 4)
- NOTCH3 (notch receptor 3)
- MERTK (MER proto-oncogene, tyrosine kinase)
- MTHFD2L (methylenetetrahydrofolate dehydrogenase (NADP+ dependent) 2 like)
- TMEM120B (transmembrane protein 120B)
- TGFBR3 (transforming growth factor beta receptor 3)
- ZNF384 (zinc finger protein 384)
- PLEKHN1 (pleckstrin homology domain containing N1)
- EHD3 (EH domain containing 3)
- GRN (granulin precursor)
- VIM (vimentin)
- PCLO (piccolo presynaptic cytomatrix protein)
- ZNF274 (zinc finger protein 274)
- CYB5A (cytochrome b5 type A)
- DCAF5 (DDB1 and CUL4 associated factor 5)
- DOLK (dolichol kinase)
- SEZ6L2 (seizure related 6 homolog like 2)
- OBSL1 (obscurin like cytoskeletal adaptor 1)
- PLEKHA7 (pleckstrin homology domain containing A7)
- NECTIN2 (nectin cell adhesion molecule 2)
- PRMT2 (protein arginine methyltransferase 2)
- SBSN (suprabasin)
- SPTBN5 (spectrin beta, non-erythrocytic 5)
- CDKN1B (cyclin dependent kinase inhibitor 1B)
- AZGP1 (alpha-2-glycoprotein 1, zinc-binding)
- B3GNT2 (UDP-GlcNAc:betaGal beta-1,3-N-acetylglucosaminyltransferase 2)
- CALU (calumenin)
- CRYBG2 (crystallin beta-gamma domain containing 2)
- ZG16B (zymogen granule protein 16B)
- AXIN2 (axin 2)
- PNPO (pyridoxamine 5'-phosphate oxidase)
- NTAN1 (N-terminal asparagine amidase)
- MTF1 (metal regulatory transcription factor 1)
- SLCO4A1 (solute carrier organic anion transporter family member 4A1)
- GPATCH11 (G-patch domain containing 11)
- LIMCH1 (LIM and calponin homology domains 1)
- ESAM (endothelial cell adhesion molecule)
- ERICH5 (glutamate rich 5)
- ST6GAL1 (ST6 beta-galactoside alpha-2,6-sialyltransferase 1)
- CEP104 (centrosomal protein 104)
- FBXO44 (F-box protein 44)
- ETAA1 (ETAA1 activator of ATR kinase)
- TRAIP (TRAF interacting protein)
- LYSMD3 (LysM domain containing 3)
- FDFT1 (farnesyl-diphosphate farnesyltransferase 1)
- CEBPZOS (CEBPZ opposite strand)
- C2CD3 (C2 domain containing 3 centriole elongation regulator)
- TMEM161B (transmembrane protein 161B)
- ZBED2 (zinc finger BED-type containing 2)
- ZNF845 (zinc finger protein 845)
- GRHL1 (grainyhead like transcription factor 1)
- ZFAT (zinc finger and AT-hook domain containing)
- MRFAP1 (Morf4 family associated protein 1)
